# LJP009 HCC515 24H-regorafenib-10

Organism: Homo sapiens
Source: Enrichr library LINCS L1000 Chem Pert
Set type: genes differentially expressed after treatment with a drug or compound
Resource: https://clue.io/

Up-regulated or higher (77):
AARS1, ACOX2, ALDH2, ANXA3, APOLD1, ARHGEF2, ASNS, BHLHE41, CCN1, CCNG1, CD34, CELF2, CSGALNACT1, CSGALNACT2, CYB561, DDX3Y, DENND5A, DRAM1, DST, DUSP1, EIF1AY, EIF4EBP1, EPRS1, EVI2A, EVI2B,
EXOSC4, FBN2, GAB2, GADD45A, GSDME, H1-0, HMOX1, HSD17B11, IL6, JAG1, KBTBD11, KCNJ2, KDM5D, LYRM4, MAP1B, MECOM, MLLT11, MN1, MSLN, MTA1, MTHFD2, N4BP2L2, NAP1L1, NPEPL1, NR3C1,
OLFML2A, OXA1L, PCDH17, PHGDH, PLAC8, PLCB4, PLK2, PLXNC1, PTPRD, PYCR1, RBKS, RGS1, RGS5, RPS4Y1, SAMD4A, SH3BP4, SHMT2, SLC7A1, SLC7A11, SNHG32, TIMM9, TNFAIP6, TNFRSF10B, UFM1, XPOT,
YARS1, ZEB2

Down-regulated or lower (72):
PTGDS, FGA, GABRP, IGL, PRKAR2B, GINS1, SERPINA3, ZWINT, CTSH, SPINK1, CP, ATF5, FANCI, PLK1, CCNB2, S100P, RRM2, FST, PTGS1, XIST, ALB, H2AX, S100A7, HPRT1, TF,
CPB1, CAMK2N1, NDC80, KRT10, ABHD2, INAVA, PERP, MMD, FGB, CXCL14, BTG1, YKT6, MINPP1, ATAD2, KRT23, HELLS, DFFA, IGFBP3, ASPM, AQP3, DBI, LCN2, TIPARP, LAPTM4B, MUC1,
PDLIM1, NUSAP1, CDK1, CTSK, LUM, EZH2, GINS2, SLC27A2, H2BC8, NELL2, S100A9, TACSTD2, KIF20A, TMSB15A, BIRC5, VGLL4, TMEM158, CCNF, COL1A2, TOP2A, TMEM97, HSPA2
